Organism: Rattus norvegicus
Source: Enrichr library DrugMatrix
Set type: genes differentially expressed in rat or human cells and tissues after a compound
Resource: https://ntp.niehs.nih.gov/drugmatrix/

Up-regulated or higher (312):
Adh4 Isca2 Tm4sf4 Apoe Pxmp2 Atp5mc1 Slc25a10 Acadm Acsm2 Vegfa Hoga1 Mbl1 Nr0b2 C5l1 Rps3a Gk Cyp3a23-3a1 Sult1a1 Klf9 C18h18orf32 Rpl6 Gnpnat1 Sfr1 Cldn3 Nlgn2
Ppp1ca Nr1i2 Acat1 Rpsa Rpl32 Itih4 Prdx4 Suclg1 Plaat3 Hprt1 Bri3 Higd2a Clta Rps10 Slc38a3 Zeb1 Ran Amfr Atp6v1f Psmb4 Fcgrt Glul Cops9 Gsta2 Hadh
Slc10a1 Hadhb Mrps28 Rps6 Uqcrh Aldh6a1 Ca3 Arf4 Tmem150a Cfap20 Cd63 Cbr4 Icam1 Timm8a1 Cox7b Adora3 Slc6a13 Aopep Lamp2 Arg1 Eps8l2 Mrpl18 Pabir1 Cept1 Ehhadh
Pts Plbd1 Atp5po Gclm Serpina3c LOC100125365 Pfkfb1 Proc Pfdn5 Cope Fmo3 Stip1 Clu Camk1 Fahd1 Depp1 Acadl Tmem14c Rpl35a Tent2 Prdx2 Timm10 Dusp11 Rps19 Atp5f1c
Rack1 Nupr1 Akap4 Adtrp Stap2 Pop5 Pgrmc1 Commd5 Sdf2l1 Med4 Mrps5 As3mt Eci3 Rnd2 Shmt2 Ces1e Nit2 Brk1 Fkbp11 Sars1 Tmem223 Tnfsf12 Lamtor2 Mrpl30 Hexa
Uox Gamt Rdh7 Prelid1 Cyp2c22 Atp6v0b C4bpb Jade1 Ubl3 Emc3 Pdcd2 Lgals8 Acaa1b Pigr Rpl10 Vkorc1 Bola1 Pnp Mpdu1 Mrpl43 Cnn3 Anapc2 Btf3 Rnaset2 Hypk
Slc25a33 Sqor Selenoh Slc2a9 Hp Ces1c Mpst Rnase4 Herpud1 Rdh5 Hmgb1 Psme1 Atp5f1a S100a13 Cox5a Acadvl Rpl29 Smim26 Apoa2 Mtarc1 Pon2 Scn4a UGT1A6 Churc1 Txn1
Akr1c14 Lias Gchfr Hsd17b2 Ugp2 Acads Ahcy Slc2a2 Sult2a1 Park7 Rida Ang Selenow Prdx1 Mrpl41 Mcee Ankrd46 Plpbp Nudt14 Mtss1 Gdf15 Hacl1 Etfb Rcl1 Vps29
Dpys Atp5f1d Grpel1 Dnajb9 Rbp1 Ndufs6 Rbks Hspe1 Serpina10 Pck1 Kmo Serpina7 Sod1 Tnfaip1 Cpt1a Use1 Cyp7a1 Fads2 Glyatl2 Azgp1 Tmt1a Pold4 Adora1 Snrnp25 Fah
Iah1 Baat Aadac Tmem218 Lyplal1 Cyp1a2 Mrps33 Gjb1 Amacr Srd5a1 Fmo5 Bet1 Cyp2e1 Glod5 Gys2 Dph3 Npc2 Rpl10a Gch1 Mrpl53 Gabarap Tmem256 Mrps35 Dcxr LOC679725
Hsd17b10 Ca5a Ccl22 Phpt1 Sdhd Acaa2 Polg2 Prph Echs1 Hacd2 Rps17 Ndufs2 Havcr1 Atp5mf C5h1orf50 Gtf2h5 Erlin1 Tbca Ndufb8 Washc3 Luc7l2 Fth1 Phb2 Copb2 Cstb
Crot Psma2 Lamtor4 Abat Adh1c Ndufv2 Pxmp4 Enpp2 Slc27a2 Akr1d1 Zfp354a Lactb2 Lipc Akr1c3 Sephs2 Asgr2 Retsat Ufsp2 Npm1 Gsta3 Pc Babam2 Selenof Cp Cdo1
Urod Decr1 Atp5mc2 Adi1 Ebp Tuba1b Nqo1 Gne Crym Klf15 Msantd5 Isoc2b

Down-regulated or lower (288):
Eif2s1, Dgat2, Lypla2, Ap2m1, Pgam1, Fgb, Mrpl17, Msmo1, Dpagt1, Cideb, Me1, Ppm1f, Nsdhl, Tmed7, Immt, Uqcrc2, Smad5, Notch2, Arap1, Slc22a18, Tubb4b, Kat2b, Cul3, Ddx1, Gda,
Gldc, Gckr, Bckdhb, Znrf1, Arhgef19, Upb1, Abcb11, Tacr1, Helz2, Ncln, C13h1orf115, Fbxw5, Serping1, Ndufa3, Nptxr, Plpp3, Gnmt, Bzw1, Serp1, Egfr, Rpl18, Acsl3, Tmed9, Cyp2a2, Slpi,
Fam98a, Usp38, Kmt2b, Ibsp, Rnf8, Mvd, Sparc, Spcs3, Acp2, Mat1a, Adipor2, Samm50, Hspa5, Psmd11, Tcp1, Mtch2, Rraga, Mgst1, Slc22a7, Rps20, Pkdcc, Ddc, Acta2, Tmed10, Lcat,
Tprg1l, Dab2ip, Sar1b, Tollip, Pitpnb, Sub1, Plau, Pah, Tmem176a, Ghdc, Cfi, Smpd1, Wbp2, Cisd1, Hal, Arl1, Apoa1, Plekhf1, Nfe2l2, C9, Pnrc1, Stac3, Insig2, Nrep, Cd74,
Mgat4b, Hao2, Cdc42, Khk, A2m, Nfatc4, Slc39a4, Alb, Acsl1, Serpind1, Hmgn1, Tln2, Cycs, Pon1, CES5, C3, HSD3B, Fads1, Mal2, Diaph1, Cd302, Gstt3, Sumo3, Litaf, Snx3,
Sptbn1, Slc16a1, Apcs, Mrfap1, Apoc1, Mpc1, Cdh1, Tsku, Slc25a30, Ubqln1, Uso1, Kdelr2, Psmb3, Osgin1, Chka, Asic3, Atp6ap2, Kcna2, Avpr1a, Cdc50a, Cyp2f4, Marchf6, Ctsc, Mif, Gars1,
Bmal1, Ccdc47, Sigmar1, Clpx, Rps8, Cavin3, Phlda3, Pttg1ip, Dhtkd1, Maob, Manf, Cxxc5, Lrp1, Wfdc2, Gstm1, Nr1h4, Mtarc2, Sert1, Scp2, Dus1l, Cth, Etf1, G0s2, Nme2, Plg,
Ttn, Cand1, Rad23b, F10, Canx, Lypla1, Psmd4, Vtn, Psmc2, G6pc1, Nit1, Clp1, C4bpa, Tsc22d1, Ttc13, Fbxo9, Cyp2c11, Snx5, Comt, Vps51, Pacc1, Psme4, Abcc6, Atp5mc3, Zfp36l1,
Cpb2, Hsd17b6, Cd14, RGD1565157, Rrp7a, Pklr, Ccl6, Otc, Akr1a1, Tfrc, Furin, Ldha, Smim14, Shfl, Serpina3n, Tmem205, Adprs, Rnf19a, Eif4g2, Dhrs3, Gc, LOC685548, Hnrnpm, Acly, Araf,
Mogs, Ctdsp1, Sec22b, Rnf10, Kctd6, Pdia3, Rbm8a, Sult1e1, Rab38, Psmg1, Pemt, LOC302085, Srsf5, Coa5, Ei24, Acox2, Ctsh, Kynu, Xpo7, St3gal6, Pecr, Fbp1, Acsl4, Eif5, Sdhb,
Hrg, Ppa1, Ikzf5, Itpa, Ldhal1, Cyp3a18, Pmvk, Fetub, Slc34a2, Gdi2, Ppp1r3c, Cdv3l1, S100b, Tst, Fabp7, Carhsp1, Myh9, Apoa5, Crem, Stt3b, Tmem97, Sdc2, Swi5, Rarres2, Fasn,
Fabp1, RGD1561181, Pgap6, Cmtr1, Osbpl9, Tpt1, Rai14, Sod2, Gbe1, Ftcd, Itih3, Gck, Creg1

Gene set: Valproic Acid-850 mg/kg in Water-Rat-Liver-1d
